Gene list: Glycyrrhizic acid_NCI-H23
Species: Homo sapiens
Database: Harmonizome dataset Tahoe Therapeutics Tahoe 100M Perturbation Atlas
Description: Glycyrrhizic acid perturbation in NCI-H23 cell line (Tahoe Therapeutics)
Set type: drug perturbation
Association: gene-drug perturbation associations by differential expression of gene following drug perturbation
Measurement: gene expression by RNA-seq

Increased expression (100):
- GAPDH (glyceraldehyde-3-phosphate dehydrogenase)
- EEF2 (eukaryotic translation elongation factor 2)
- POLR2A (RNA polymerase II subunit A)
- CSDE1 (cold shock domain containing E1)
- PABPC1 (poly(A) binding protein cytoplasmic 1)
- PGK1 (phosphoglycerate kinase 1)
- THSD4 (thrombospondin type 1 domain containing 4)
- CCNL1 (cyclin L1)
- OSMR (oncostatin M receptor)
- EEF1G (eukaryotic translation elongation factor 1 gamma)
- HSPA5 (heat shock protein family A (Hsp70) member 5)
- EGR1 (early growth response 1)
- EML4 (EMAP like 4)
- PTPN12 (protein tyrosine phosphatase non-receptor type 12)
- SRGAP1 (SLIT-ROBO Rho GTPase activating protein 1)
- SPRED2 (sprouty related EVH1 domain containing 2)
- NF1 (neurofibromin 1)
- SEMA3C (semaphorin 3C)
- KCMF1 (potassium channel modulatory factor 1)
- ZFR (zinc finger RNA binding protein)
- NUP58 (nucleoporin 58)
- BIRC6 (baculoviral IAP repeat containing 6)
- FLNA (filamin A)
- LDHA (lactate dehydrogenase A)
- PRKDC (protein kinase, DNA-activated, catalytic subunit)
- PKM (pyruvate kinase M1/2)
- UBAP2L (ubiquitin associated protein 2 like)
- ADAR (adenosine deaminase RNA specific)
- EIF4B (eukaryotic translation initiation factor 4B)
- CMSS1 (cms1 ribosomal small subunit homolog)
- PFN1 (profilin 1)
- YWHAE (tyrosine 3-monooxygenase/tryptophan 5-monooxygenase activation protein epsilon)
- PHLDA1 (pleckstrin homology like domain family A member 1)
- PRPF8 (pre-mRNA processing factor 8)
- SMAD3 (SMAD family member 3)
- SLC38A2 (solute carrier family 38 member 2)
- GNB1 (G protein subunit beta 1)
- UBR4 (ubiquitin protein ligase E3 component n-recognin 4)
- VMP1 (vacuole membrane protein 1)
- WASF2 (WASP family member 2)
- PNPT1 (polyribonucleotide nucleotidyltransferase 1)
- RPL4 (ribosomal protein L4)
- SCD (stearoyl-CoA desaturase)
- PAN3 (poly(A) specific ribonuclease subunit PAN3)
- SEPTIN2 (septin 2)
- SNX9 (sorting nexin 9)
- RAB7A (RAB7A, member RAS oncogene family)
- IMMP2L (inner mitochondrial membrane peptidase subunit 2)
- SMURF2 (SMAD specific E3 ubiquitin protein ligase 2)
- USP22 (ubiquitin specific peptidase 22)
- ATXN2L (ataxin 2 like)
- ZNF292 (zinc finger protein 292)
- RICTOR (RPTOR independent companion of MTOR complex 2)
- PTBP1 (polypyrimidine tract binding protein 1)
- ARID1A (AT-rich interaction domain 1A)
- MARCHF4 (membrane associated ring-CH-type finger 4)
- TFPI (tissue factor pathway inhibitor)
- KHDC4 (KH domain containing 4, pre-mRNA splicing factor)
- PFKFB4 (6-phosphofructo-2-kinase/fructose-2,6-biphosphatase 4)
- KPNB1 (karyopherin subunit beta 1)
- COPA (coat protein complex I subunit alpha)
- MOB1A (MOB kinase activator 1A)
- RPN1 (ribophorin I)
- TCERG1 (transcription elongation regulator 1)
- NUP155 (nucleoporin 155)
- YTHDF3 (YTH N6-methyladenosine RNA binding protein F3)
- TBK1 (TANK binding kinase 1)
- SREBF2 (sterol regulatory element binding transcription factor 2)
- PCBP1 (poly(rC) binding protein 1)
- IGF2BP1 (insulin like growth factor 2 mRNA binding protein 1)
- SEMA4B (semaphorin 4B)
- CAMTA1 (calmodulin binding transcription activator 1)
- CNOT1 (CCR4-NOT transcription complex subunit 1)
- MORF4L2 (mortality factor 4 like 2)
- MKLN1 (muskelin 1)
- ZFP64 (ZFP64 zinc finger protein)
- CAPZA1 (capping actin protein of muscle Z-line subunit alpha 1)
- SHC1 (SHC adaptor protein 1)
- ZNF207 (zinc finger protein 207)
- CNOT2 (CCR4-NOT transcription complex subunit 2)
- INTS1 (integrator complex subunit 1)
- TNPO3 (transportin 3)
- RBBP4 (RB binding protein 4, chromatin remodeling factor)
- EHBP1 (EH domain binding protein 1)
- MYC (MYC proto-oncogene, bHLH transcription factor)
- DAND5 (DAN domain BMP antagonist family member 5)
- GANAB (glucosidase II alpha subunit)
- SFTPA2 (surfactant protein A2)
- RNF213 (ring finger protein 213)
- DYNC1H1 (dynein cytoplasmic 1 heavy chain 1)
- MAT2A (methionine adenosyltransferase 2A)
- NONO (non-POU domain containing octamer binding)
- LDHB (lactate dehydrogenase B)
- ANKRD28 (ankyrin repeat domain 28)
- SLC4A7 (solute carrier family 4 member 7)
- ICAM1 (intercellular adhesion molecule 1)
- KLF6 (KLF transcription factor 6)
- PHLDB2 (pleckstrin homology like domain family B member 2)
- PPP6R3 (protein phosphatase 6 regulatory subunit 3)
- PDPK1 (3-phosphoinositide dependent protein kinase 1)

Decreased expression (100):
TFPI2 YBX3 NPM1 CALM2 PTMA KTN1 RPS29 RPS8 SYNE2 AKAP12 GOLGB1 RPS2 TOP2A DNAJA1 RPL12 RPL37 RPS3 ATP1B3 RPS19 NIPBL MT2A HSP90AB1 RPS27A HNRNPA2B1 RPL26
RPS6 RPL9 RPLP1 MYL12B EIF5B RPL36 STK4 RPL38 RPL23 RPS10 RPS21 RPL5 HIVEP2 TPT1 EIF2AK2 EIF1 DST SLC2A3 TPI1 HNRNPH1 RPS15 INTS6 RPL7 ANO6 CALD1
RPS12 ARL6IP1 RPLP2 RPL7A HNRNPU HSP90B1 WNT2B GPX4 RPL19 ZSWIM6 RPL17-C18orf32 AEBP2 KDM2A RPL32 RPL34 TPX2 RSL24D1 RPS27 CSNK1A1 NUSAP1 RPL37A LRRC23 B2M SUPT16H ZFAND3
RPL27 SET PHF20L1 JMJD1C RPS25 GFPT1 RPL3 SPTBN1 MYL12A RPS13 ASH1L RPL31 TPM3 ASPM PFDN2 NUCKS1 SMARCC1 TBCA RSRP1 DENR PRP4K HSPA9 LUC7L3 HSP90AA1 HSPE1
